Organism: Homo sapiens
Source: Enrichr library L1000 Kinase and GPCR Perturbations
Set type: genes differentially expressed after knockdown, knockout, mutation or overexpression of the named gene
Resource: https://clue.io/

Up-regulated or higher (300):
ABCC6, ACVR1B, ADAM20, ADAM22, ADCK2, ADCY9, AGGF1, AKT2, ANKFY1, API5, APOE, ARL15, ASH1L, ASIC2, ASIC3, ATP11A, ATP2B3, ATXN7L1, B4GALNT1, BBS9, BCL2, BICRA, BMP8A, BRF1, BTRC,
C3orf36, CABP5, CACNA1I, CADM4, CALCR, CCDC57, CCDC82, CCDC9, CCDC93, CDH20, CDK13, CFAP410, CFAP74, CHRD, CHRNE, CNR1, COL19A1, COL4A3, COL4A4, CPLANE2, CPT2, CRYAA, CRYBA4, CRYBG2, CRYGB,
CSDC2, CTAGE9, CXCR5, DDX47, DDX51, DENND5B, DHRS12, DIS3, DLGAP2, DLX6, DMC1, DNASE2B, DOCK5, DOCK6, DOCK9, DRICH1, DSCR4, E2F1, E2F2, EDA, EEF1AKMT2, ELSPBP1, EMC1, EML3, ERBB3,
EXTL3, F2RL3, FANCC, FBXO38, FBXO41, FBXW10B, FCGR1A, FEM1B, FGF16, FKBP2, FLRT1, FOXD3, FOXJ2, FOXP3, FRAS1, G6PC2, GABARAPL1, GALK1, GFM1, GHR, GJA5, GM2A, GP5, GPR107, GPR20,
GPX5, GRIK3, GRM7, GUCY2F, HCG4, HCG4B, HIGD1B, HLF, HNRNPC, HNRNPK, HOOK1, HOXD10, HS3ST3B1, HSD17B3, HTR1A, HTR7, IGSF9B, IKBKE, IL21, IL22, IL23A, INCENP, IQGAP1, ITFG2, JAK3,
JAKMIP2, JPH2, KCNA10, KCNC4, KCND1, KCND3, KCNJ4, KCNMB2, KIAA0509, KLF17P1, KLHL22, KMT2D, KREMEN2, KRT36, KRT83, KRT84, KRTAP5-9, LDLRAP1, LGALS13, LHX5, LILRB4, LIM2, LINC00472, LOC100131532, LOC100506571,
LOC282997, LOC284244, LOC440792, LOC441601, LOC79999, LOXL3, LPAR2, LSR, LUC7L2, LY9, MAB21L4, MAGI1, MAML3, MAPK11, MAPK4, MAST2, MBL1P, MCM4, MED9, MGAT5, MGC2889, MIA2, MOS, MOSPD2, MPL,
MTARC2, MTMR3, MTNR1B, MYOZ3, N4BP2L2-IT2, NCOA3, NFATC1, NPAT, NRF1, NRL, NUP188, OCLM, ODAD2, ONECUT1, OR2S2, OR3A2, OR3A3, OR5I1, OR6A2, OR7A10, OR7A17, OR7C2, PARP1, PARP11, PATZ1,
PDGFB, PFKFB2, PGP, PHF2, PHLPP2, PI4K2A, PIK3C3, PLA2G2E, PLAAT2, PLCL2, PLEKHA2, PLLP, POU6F1, PPIA, PRKCG, PRPH2, PRRG2, PRSS22, PRUNE1, PTPRJ, PXDN, QPCTL, RAB27A, RAP1GAP, RARB,
RBMY2FP, REM1, RERE, RHOBTB2, ROS1, RPL23AP53, RPS14, RPS15, RPS28, RRH, RTF1, S100A5, S1PR2, SARDH, SCTR, SELL, SEMA7A, SERGEF, SERPINB13, SETX, SIGLEC8, SIK2, SLC24A1, SLC34A1, SLC35F2,
SLC5A2, SLIT1, SMC2, SMG6, SMIM2, SNTB2, SNX1, SOX15, SP4, SRSF1, STMN3, SYN3, SYNE1, SYNE2, TAAR5, TAF7L, TAOK2, TBXA2R, TCAF1, TFDP1, TLE6, TLL2, TMEM121, TMEM212, TMPRSS11D,
TNKS2, TRAF2, TRGV5, TSC1, UBA6, USP29, USP49, VPS13D, WRNIP1, YME1L1, YY2, ZC3H14, ZCCHC14, ZER1, ZFYVE9, ZNF143, ZNF205-AS1, ZNF221, ZNF460, ZNF510, ZNF550, ZNF613, ZNF614, ZNF75D, ZNF821

Down-regulated or lower (300):
AARSD1 ACKR5 ACTN3 ADAM2 ADAMTS13 ADARB2 ADM2 ALOXE3 AMELY AMHR2 ANK2 ANKRD26 ARR3 ASMT ATF7 ATXN3 AUNIP AZGP1P1 BCS1L BFSP2 BID BNIP1 BTBD7 C12orf43 C5AR2
CABP2 CACNA2D1 CACYBP CAPN11 CARM1 CARS1 CATSPERG CBLB CCDC40 CCT5 CD2BP2 CDCA8 CDKN2A-AS1 CDYL CEACAM3 CENPO CEP290 CHRNB4 CLCN1 CLTA CMA1 CMKLR2 CNGB3 COL4A1 COLQ
COQ6 COQ7 CPLX2 CPSF6 CRACDL CRTAC1 CRYZL1 CSNK1A1 CSNK1E CSTF2 CTCF CYRIB DARS2 DCTN1 DCTN4 DDAH1 DDX49 DENND4B DENR DGKE DSCC1 EDA2R EEF1D EEF1E1 EIF2B1
EIF2S2 EIF4G2 EIF5 ESRRB ESS2 ETAA1 EYA3 FAM120C FAM66D FAM86C1P FARP2 FARS2 FBXL18 FKBP4 FKBPL FRMD1 GABRG3 GAN GAPDH GEMIN2 GEMIN7 GFRA3 GNL3LP1 GOSR2 GRK3
GRM8 GTSE1 H2BC3 H3C8 H4C8 HARS2 HCFC1 HEATR3 HERC2P3 HERC3 HEYL HLA-DOA HLA-DRB4 HLA-DRB6 HMGXB3 HOXA2 HSP90AA1 HTR4 HTR5A ID2B IDH3B IFNAR2 IFT122 IFT54 IGHA1
IGLV6-57 ILF2 IMPG2 IQCB1 JMJD6 KCNMB3 KIF18B KIF25-AS1 KIR2DL1 KIR2DL2 KIR2DL5A KIR2DS2 KIR3DL1 KLHL18 KLK15 KPLCE KRT8P12 KXD1 LAMA1 LBX1 LDB3 LGI2 LILRP2 LMAN1L LOC100131298
LOC100294145 LOC100507164 LOC145678 LPAL2 LRCH1 LRIT1 LUZP2 MAFB MAP7D3 MAPKAPK5-AS1 MARS1 MCM3AP MELTF MEST METTL13 MMACHC MPHOSPH10 MRPL41 MTMR10 MTSS2 NHEJ1 NOL10 NPAS1 NPHP1 NSFL1C
NSUN5 NUDC NXPE3 OR2H2 OR7E156P OSBPL7 PACC1 PCDHA9 PCDHGA1 PCNA PDE11A PDGFRA PHAF1 PHOX2A PLA2G2F PLEKHA8P1 PLEKHM1 PLP2 POFUT2 POLR3F POLR3G POM121L2 PPARD PPCDC PPEF1
PPIAL4A PPM1B PPP4R2 PPP4R3B PRELID3A PRKACG PRLR PRMT2 PROP1 PSMC3IP PSMF1 PTGDR PTGFR PTPN1 PUF60 PVT1 QTGAL RAC1 RAD51B RANBP1 RASSF8 RBPJL RFX3 RIN3 RNASEH1
RNF2 RPL3L RPN1 RPS6 RRP15 RUNX1 SAP30BP SART1 SBSPON SCGB1D2 SCGB2A1 SETD4 SFSWAP SGF29 SIRT6 SLC14A2 SLC2A4 SLC4A7 SNCG SNRNP27 SOX10 SOX14 SPC25 SSTR1 ST8SIA2
STAC SUMO2 SUMO3 SUMO4 SUZ12 TAGLN TBCD TBCE TBXAS1 TEDAR TEP1 THAP3 TIAL1 TIMM17A TNP2 TNXB TPSD1 TRAPPC9 TTLL5 TUB TUBB6 UCP3 ULBP1 USE1 USP46
VAC14 VPS16 VPS33A VPS45 VWA7 WDR55 WIZ WNT6 ZFHX2 ZNF142 ZNF174 ZNF197 ZNF236 ZNF324B ZNF335 ZNF35 ZNF419 ZNF493 ZNF518A ZNF552 ZNF79 ZNRF4 ZPR1 ZSCAN12 ZSCAN16

Set: NEK4 knockdown 96h HA1E
